CPC006 SNUC4 6H-chaetocin-0.08
Homo sapiens, Enrichr library LINCS L1000 Chem Pert

Set type: genes differentially expressed after treatment with a drug or compound
Resource: https://clue.io/

Up-regulated or higher (65):
GAR1, CAB39, GJB3, CNOT3, PARD3, LSR, ENPP1, GFI1B, NOTCH1, CLCNKB, CMAS, FZD7, CACNB2, ARHGAP33, FBXO24, TBC1D31, COPZ1, ATP6V1C1, INHBE, CDC14B, AURKA, FN1, SPDL1, UTP14A, ITCH,
HSP90B1, DICER1, NREP, ARHGEF18, PPID, NR3C1, IL22RA1, PLK1, EN1, AQP1, CASP6, CHD8, MTCL1, ASRGL1, CCHCR1, HTR5A, ATP7A, ARHGAP35, KCND3, IFI44L, AGK, ACOT9, CD40, PHGDH, COPS8,
CNOT7, COPS7B, CDC45, AP1M2, MYO1F, HEMK1, CEP85, BOP1, DOCK6, LYRM1, ATP1A1, CES3, PTK2B, GOLGB1, CNOT8

Down-regulated or lower (34):
PTPN6, DST, FPGS, PPP1R17, LOC81691, ACTL7A, PLSCR3, PLA2G4A, KCNN4, DPF2, FOXG1, PTPRF, COPB2, SMNDC1, APOC4, AP3S2, PAIP1, CHIC2, CDC14A, BLMH, EBLN2, PIK3R3, ATXN7L1, NRG1, GRIN1,
CTAGE11P, BHLHE40, CYFIP2, CRY2, SORBS3, LOX, STAT3, BRCA2, CYP2C9
